Set: MCF7 KI16425 10NM 24H
Species: Homo sapiens
Database: Enrichr library Sciplex Drug Perturbation Signatures 2025
Set type: genes differentially expressed after treatment with a drug or compound
Resource: https://jaspar.elixir.no/

Up-regulated or higher (498):
AATF, ABAT, ABCA10, ABCA12, ABCB7, ABCC3, ABHD2, ABL2, ACAP2, ACBD3, ACYP2, ADAR, ADGRG6, ADRM1, AFF4, ANKRD11, ANKRD13C, AP3B1, APBB2, ARFGEF1, ARFGEF2, ARHGEF3, ARID2, ARL15, ARL6IP1,
ARSD, ARTN, ATP2A2, ATP2A3, ATP2B1, ATP6AP1, ATP9A, ATXN10, ATXN7L1, AURKA, B2M, B4GALT1, BARD1, BMP7, BPTF, BRD4, BST2, C2CD5, CACNA1C, CACNG4, CALM1, CALM2, CAMK1D, CAND1, CBX5,
CCAR1, CCDC88C, CCNA2, CCND1, CCSER1, CCT3, CD63, CDC25C, CDC42BPA, CDC42BPB, CDK13, CDV3, CDYL2, CENPB, CENPE, CERT1, CFAP44, CHCHD2, CHD1, CHD7, CLASP2, CLDN3, CMSS1, CMTM4, CMYA5,
CNNM4, COASY, COG7, COL18A1, COMMD4, COP1, CORO1B, CREBBP, CRIP2, CTBP2, CTNND2, CTSB, CUEDC1, CUX1, CXXC5, CYP1B1, CYRIB, DCTN4, DDB1, DDX54, DECR1, DENND1B, DHX9, DIAPH1, DLG5,
DMWD, DNAH14, DNAJC5, DPY19L4, DSCAM, DTNA, DTNB, DUSP16, DYNC2I2, DYRK1A, ECE1, EEA1, EEF1A2, EEF1AKMT1, EEIG1, EHMT1, EIF2AK2, EIF3E, EIF4A3, EIF4G1, ELMOD3, EMCN, ENAH, EPB41L2, EPB41L5,
ERBB3, ERC2, ERCC1, ERRFI1, ESR1, ESYT2, ETF1, EXT1, EYA2, EYA3, FAM193A, FANCC, FBXW11, FGF13, FLNA, FLNB, FNBP1, FNDC3B, FRYL, FTH1, GABPB2, GAN, GAPDH, GDI2, GDNF,
GFOD2, GLI3, GLRA3, GLS2, GMPS, GNA13, GNA14, GNAS, GNGT1, GNPTAB, GOLGA4, GOLGB1, GPR137, GPR157, GSK3B, GTF2I, HACD3, HAGH, HDGF, HDLBP, HECTD1, HERC1, HIPK2, HLA-A, HM13,
HMCES, HMGB1, HMGN1, HOMER2, HRNR, HSDL1, HSPA8, HSPB1, IFI27, IFI6, IFITM3, IFT43, IGSF1, IMMP2L, INPP4B, INSIG1, IQCE, IRF7, IRS1, ITCH, ITFG1, ITPR2, ITSN2, JOSD2, JUP,
KANSL1, KAZN, KDELR2, KDM2A, KDM5B, KMT2C, KPNA6, KRIT1, KRT18, KRT19, KRT80, KYNU, LARGE1, LGALS3, LGALS3BP, LMAN2, LOC112694756, LONRF2, LRP10, LRP5, LSG1, MACROD2, MAP2K5, MAP3K9, MAP4K4,
MARVELD2, MBD5, MCC, MCPH1, MECOM, MED13, METTL16, METTL9, MGA, MICU2, MIDN, MLXIP, MON2, MPG, MPP2, MREG, MRPL13, MRPL30, MRPS34, MYCBP2, MYO1B, MYO5A, MYO9A, MYSM1, N4BP3,
NBAS, NCALD, NCAPG, NCKAP5, NCOA3, NCOR1, NDC1, NDUFB2, NEBL, NEDD9, NELFCD, NINL, NLN, NOS1AP, NPC2, NRAS, NRCAM, NRDC, NRP1, NT5C2, NUAK1, NUCKS1, ODF2, OLA1, OSBPL9,
OXR1, PABPC1, PACS1, PARP14, PARP4, PATJ, PBRM1, PBX1, PCMTD1, PCNT, PDIA3, PDIA4, PHACTR2, PHACTR4, PHF2, PHYKPL, PKN2, PLXDC2, PNRC1, POGZ, POTEF, PPCDC, PPDPF, PPFIA1, PPL,
PPM1E, PPP1R12A, PPP1R13B, PPP2R1A, PRAG1, PRDX1, PRICKLE2, PRKAR1A, PRKCA, PRKCE, PRKCH, PRRC2B, PRRC2C, PSMA1, PSMB1, PSMB5, PSMC5, PSMD6, PTBP1, PTBP3, PTPRF, PURB, PXDN, RAB3D, RABGAP1,
RABL6, RALGPS2, RASGRP1, RASSF8, RB1CC1, RBBP6, RBL2, RBM12B, RBM3, RBM47, RERE, REST, RFX2, RHPN2, RIMS2, RNF213, RNFT2, RPL12, RPL18, RPL19, RPL5, RPN1, RPN2, RPS13, RPS16,
RPS2, RPS27, RPS5, RRBP1, RSL24D1, RTF1, RXRA, SAMD1, SAMD12, SDC1, SEC11A, SERBP1, SERF2, SERINC5, SETD5, SF3B2, SFMBT2, SH3GL1, SH3RF1, SHANK2, SHISA9, SIDT1, SIK3, SLC23A1, SLC33A1,
SLC35D1, SLC38A1, SLC38A2, SLC39A1, SLC39A6, SLC6A4, SLC7A2, SMAD2, SMAD5, SMG1, SMG6, SMYD3, SNF8, SNRNP200, SNX13, SNX29, SOX4, SPNS1, SPRED2, SPRING1, SPSB1, SPSB3, SPTSSB, SRPK1, SRRM2,
SSNA1, STAT1, STAU1, STK24, STK40, STRBP, STT3B, STX16, STXBP5, SULF1, SULF2, SURF1, SYT1, SYTL2, TACC1, TAF2, TALDO1, TANC2, TAOK1, TBC1D5, TBC1D9B, TBX2, TDRKH, TFF3, TGFB2,
THADA, THBS1, TMBIM6, TMC6, TMEM117, TMEM150C, TMEM165, TMEM184C, TMEM258, TMEM65, TMOD3, TMTC2, TNRC18, TNRC6C, TNS3, TOP2B, TPD52, TPD52L1, TPI1, TPRG1, TRIM25, TRIM37, TRIM56, TRIQK, TRIR,
TRMT112, TRPC4AP, TRPS1, TSC22D2, TTC3, TTF1, TTI1, TUBB, TUT7, TXNIP, TYW1, UBA6, UBB, UBE2G2, UBE3A, UBL4A, UBR5, ULK1, USP15, USP9X, VGLL4, VIRMA, VPS13C, VPS13D, VPS72,
WASF2, WDR26, WWTR1, XIAP, XPR1, YWHAB, ZC3H3, ZC3HAV1, ZDHHC12, ZFHX3, ZFP36L1, ZFR, ZIC1, ZKSCAN1, ZNF106, ZNF117, ZNF217, ZNF281, ZNF431, ZNF609, ZNF718, ZNRF1, ZZZ3

Down-regulated or lower (500):
AARS1, ABCB9, ABCC5, ABCF1, ABHD17B, ABR, ACACA, ACBD6, ACLY, ACOD1, ACOT7, ACSL3, ACTN4, ACTR3B, ADAM10, ADCY1, ADD1, ADGRL1, ADIPOR2, AFTPH, AGAP1, AGR2, AHI1, AK1, ALMS1,
AMBRA1, ANKS1A, ANKS1B, ANO10, ANXA4, AP1S3, AP2A1, AP3D1, APOD, APPBP2, AREG, ARHGAP10, ARHGAP32, ARID1A, ARID4B, ARPP19, ASCC3, ASH1L, ATAD2, ATAD2B, ATP8A2, AVL9, BAIAP2L1, BASP1, BAZ1A,
BCAS3, BCAS4, BCL2, BFAR, BMPR2, BRAF, BRCA1, BRI3BP, BRIP1, BRK1, BTAF1, BTBD7, CA12, CA8, CACNA1D, CAMK2G, CAPN1, CAPN7, CARMIL1, CBFB, CBL, CCDC32, CCT5, CD81, CENPF,
CENPP, CEP89, CGN, CHD4, CHD6, CHMP2B, CHRNA5, CLIC4, CLINT1, CLSTN2, CNKSR3, COA1, COX6C, CPA6, CPT1A, CRYBG1, CSE1L, CTNNA3, CWF19L1, DBNL, DCAKD, DCDC2, DDOST, DDX17, DDX46,
DEPTOR, DFFA, DHCR24, DHDDS, DHX32, DHX57, DIP2C, DNAJC1, DNAJC11, DNASE2, DNMBP, DPM2, DPP8, DRC8, DSPP, DTNBP1, DYNC1H1, EDF1, EEF1B2, EEF2K, EHBP1, EIF5B, ELF2, ELF3, ENO1,
ERBB4, ERGIC1, ESRP1, ETFA, EVL, EXD3, EXOC6, EZR, FAF1, FAM120B, FAM133B, FAM13B, FANCI, FARS2, FAU, FBP1, FBXO21, FBXO46, FBXW7, FDFT1, FGF12, FN1, FOXP1, FREM2, FRS2,
FUBP1, FUT8, GAB2, GALNT6, GANAB, GARNL3, GATA3, GATAD2A, GFPT1, GFRA1, GGA2, GNAQ, GNS, GOLGA2, GOLPH3, GPATCH8, GPC6, GPD2, GREB1, GSE1, GSTCD, GTF2F2, GTF3C1, H2AC6, H2BC5,
HADHA, HDGFL3, HECTD4, HERC4, HIF1A, HIPK1, HOOK3, HS3ST3A1, HS6ST1, IBTK, IDH2, IDI1, IGF1R, INIP, INO80, ITPKC, ITPRID2, JARID2, JMJD1C, KANSL3, KDM4C, KIF11, KLHL13, KLHL25, KMT2A,
KMT2E, KNTC1, KRT8, L2HGDH, LAMA5, LDLR, LETMD1, LLGL2, LMNA, LMTK2, LRBA, LRP11, LRP1B, LRRC1, LY6E, MACF1, MALRD1, MAML3, MAN1A2, MAP4, MAP4K3, MAPK1, MAPK1IP1L, MBTD1, MDM2,
MECR, MED15, METTL2A, MICAL3, MINK1, MIS18BP1, MKI67, MPZ, MRPS21, MTCH2, MTCL2, MTDH, MTHFD1L, MYO19, MYO5C, N4BP2, N4BP2L2, NACC1, NCOR2, NDUFS6, NECAB1, NECTIN2, NELL2, NFATC2IP, NHERF1,
NHSL1, NIPBL, NMD3, NMNAT1, NOL4L, NONO, NOP56, NPDC1, NR6A1, NSMCE2, NUCB2, NUMB, NUP160, OSGIN2, P4HA1, PACS2, PAFAH1B1, PAICS, PAIP2, PALLD, PAN3, PARD3, PARD6B, PARK7, PBX3,
PDCD11, PDPR, PDS5A, PEAK1, PEBP1, PFDN4, PHB1, PHB2, PHF12, PHF14, PIKFYVE, PITPNC1, PKP4, PLCB1, PLOD3, PLXNA4, POFUT1, POLA1, POLR3C, PPIL2, PPM1D, PPM1H, PPP2R3C, PPP2R5E, PPP3CA,
PREX1, PRKDC, PRKRIP1, PRPF3, PRTG, PSEN1, PSMB7, PSMD2, PSPC1, PTBP2, PTPRA, PTPRG, PTRH2, RAB1A, RAB31, RABEP2, RABGAP1L, RAD51B, RANBP17, RAP1A, RB1, RBM25, RDH11, RDX, REL,
RFWD3, RGS6, RHOA, RHOBTB3, RIOK3, RIPK1, RMI1, RMND1, RMND5B, RNF115, RNF130, RNF149, RNF40, RPL10A, RPL13A, RPL23A, RPL28, RPL32, RPL35A, RPL37, RPL37A, RPLP0, RPLP1, RPLP2, RPRD2,
RPS12, RPS15, RPS17, RPS21, RPS25, RPS27A, RPS29, RPS6KB1, RPS8, RPTOR, RTN3, SACK1H, SASH1, SATB2, SBNO1, SCAF11, SCAF8, SCARB2, SDK1, SEC13, SEC31A, SEC63, SEMA3C, SENP5, SENP7,
SERINC1, SERPINA3, SETD2, SGCG, SGMS1, SH3BGRL, SHTN1, SIPA1L3, SKA2, SKIC3, SLC12A2, SLC16A6, SLC24A3, SLC25A2, SLC25A29, SLC30A6, SLC35E3, SLC9A7, SLF2, SLMAP, SMARCC2, SMG5, SMURF2, SND1, SNX1,
SNX14, SNX24, SNX6, SOD2, SPG11, SPOPL, SPPL2A, SPTLC2, SRPK2, ST3GAL1, STAT3, STK10, SUMF2, SYPL1, TAF7, TAMM41, TAOK3, TAPBP, TASOR2, TATDN1, TBC1D14, TBC1D9, TBCE, TBL1X, TBL1XR1,
TCERG1, TCF12, TCF7L2, TENM3, TFF1, TGOLN2, THRB, THSD4, TIAM1, TLE1, TLN1, TM7SF3, TMED10, TMEM245, TMEM87A, TMPRSS4, TNKS2, TOM1L1, TOM1L2, TOP1, TOP6BL, TPM3, TPM4, TRAP1, TRIM24,
TRIM44, TRRAP, TSEN54, TSPAN15, TUBD1, TXN2, UBA1, UBC, UBE2D2, UBE2E2, UBE2G1, UBE4A, UBL3, UBR2, UBXN7, UCP2, UEVLD, UNK, UQCRQ, USP25, USP37, USP7, VKORC1L1, VMP1, VOPP1,
WAPL, WASHC5, WDR4, WDR47, WEE1, WWOX, XBP1, XRCC1, YAP1, YWHAE, YWHAQ, YWHAZ, ZBTB4, ZC3H14, ZDHHC20, ZER1, ZFAND3, ZMPSTE24, ZMYM2, ZMYND11, ZNF638, ZNF652, ZNF654, ZNF804B, ZNRF3
